CPC005 HCC515 6H-purvalanol a-10.0
Homo sapiens, Enrichr library LINCS L1000 Chem Pert

Set type: genes differentially expressed after treatment with a drug or compound
Resource: https://clue.io/

Up-regulated or higher (108):
- ACO2 (aconitase 2)
- AFF1 (ALF transcription elongation factor 1)
- ALG12 (ALG12 alpha-1,6-mannosyltransferase)
- ALOX5AP (arachidonate 5-lipoxygenase activating protein)
- ANP32A (acidic nuclear phosphoprotein 32 family member A)
- ANXA2P1 (annexin A2 pseudogene 1)
- ANXA2P2 (annexin A2 pseudogene 2)
- APBA1 (amyloid beta precursor protein binding family A member 1)
- APOBEC3B (apolipoprotein B mRNA editing enzyme catalytic subunit 3B)
- AQP9 (aquaporin 9)
- ARHGEF6 (Rac/Cdc42 guanine nucleotide exchange factor 6)
- ARIH1 (ariadne RBR E3 ubiquitin protein ligase 1)
- ASB4 (ankyrin repeat and SOCS box containing 4)
- ASRGL1 (asparaginase and isoaspartyl peptidase 1)
- ATP5PF (ATP synthase peripheral stalk subunit F6)
- BAZ2A (bromodomain adjacent to zinc finger domain 2A)
- BRD3OS (BRD3 opposite strand)
- BTF3P11 (basic transcription factor 3 pseudogene 11)
- C2CD5 (C2 calcium dependent domain containing 5)
- C5 (complement C5)
- CBLL1 (Cbl proto-oncogene like 1)
- CCDC30 (coiled-coil domain containing 30)
- CCND3 (cyclin D3)
- CD53 (CD53 molecule)
- CEP76 (centrosomal protein 76)
- CFH (complement factor H)
- CHAC1 (ChaC glutathione specific gamma-glutamylcyclotransferase 1)
- CHCHD7 (coiled-coil-helix-coiled-coil-helix domain containing 7)
- CLIP1 (CAP-Gly domain containing linker protein 1)
- CLU (clusterin)
- CTAG2 (cancer/testis antigen 2)
- CTSZ (cathepsin Z)
- CYP1A2 (cytochrome P450 family 1 subfamily A member 2)
- CYP51A1 (cytochrome P450 family 51 subfamily A member 1)
- CYSLTR2 (cysteinyl leukotriene receptor 2)
- DEFB1 (defensin beta 1)
- DIPK2B (divergent protein kinase domain 2B)
- DKK3 (dickkopf Wnt signaling pathway inhibitor 3)
- DLEC1 (DLEC1 cilia and flagella associated protein)
- DLGAP2 (DLG associated protein 2)
- DYNC1LI2 (dynein cytoplasmic 1 light intermediate chain 2)
- DYRK1B (dual specificity tyrosine phosphorylation regulated kinase 1B)
- EDA (ectodysplasin A)
- EI24 (EI24 autophagy associated transmembrane protein)
- ENSA (endosulfine alpha)
- EPS8 (EGFR pathway substrate 8, signaling adaptor)
- EPS8L2 (EPS8 signaling adaptor L2)
- ERG (ETS transcription factor ERG)
- FBXO24 (F-box protein 24)
- FOXG1 (forkhead box G1)
- FUBP1 (far upstream element binding protein 1)
- GNAI3 (G protein subunit alpha i3)
- HBS1L (HBS1 like translational GTPase)
- HEMK1 (HemK methyltransferase 1, mitochondrial release factors N(5)-glutamine)
- HUS1 (HUS1 checkpoint clamp component)
- IDH3A (isocitrate dehydrogenase (NAD(+)) 3 catalytic subunit alpha)
- IGF2R (insulin like growth factor 2 receptor)
- IGFALS (insulin like growth factor binding protein acid labile subunit)
- IGSF3 (immunoglobulin superfamily member 3)
- IL16 (interleukin 16)
- INF2 (inverted formin 2)
- ING1 (inhibitor of growth family member 1)
- ITGA4 (integrin subunit alpha 4)
- KLC2 (kinesin light chain 2)
- KLK13 (kallikrein related peptidase 13)
- LCN2 (lipocalin 2)
- LOC100287387 (uncharacterized LOC100287387)
- LOX (lysyl oxidase)
- MAP3K11 (mitogen-activated protein kinase kinase kinase 11)
- MARS1 (methionyl-tRNA synthetase 1)
- NEU2 (neuraminidase 2)
- NOP14-AS1 (NOP14 antisense RNA 1)
- NPBWR2 (neuropeptides B and W receptor 2)
- NPEPL1 (aminopeptidase like 1)
- NPM1 (nucleophosmin 1)
- NPR1 (natriuretic peptide receptor 1)
- NPR2 (natriuretic peptide receptor 2)
- NR0B2 (nuclear receptor subfamily 0 group B member 2)
- NR2F6 (nuclear receptor subfamily 2 group F member 6)
- NRF1 (nuclear respiratory factor 1)
- OR10J1 (olfactory receptor family 10 subfamily J member 1)
- P2RY14 (purinergic receptor P2Y14)
- P2RY2 (purinergic receptor P2Y2)
- P4HA2 (prolyl 4-hydroxylase subunit alpha 2)
- PMP22 (peripheral myelin protein 22)
- PODNL1 (podocan like 1)
- PPP2R5D (protein phosphatase 2 regulatory subunit B'delta)
- PREPL (prolyl endopeptidase like)
- PTGDR (prostaglandin D2 receptor)
- PTPRC (protein tyrosine phosphatase receptor type C)
- RAB11FIP2 (RAB11 family interacting protein 2)
- RAD50 (RAD50 double strand break repair protein)
- RB1 (RB transcriptional corepressor 1)
- RBCK1 (RANBP2-type and C3HC4-type zinc finger containing 1)
- REEP4 (receptor accessory protein 4)
- SLC27A3 (solute carrier family 27 member 3)
- SYNRG (synergin gamma)
- TAF4 (TATA-box binding protein associated factor 4)
- TBC1D1 (TBC1 domain family member 1)
- TBC1D13 (TBC1 domain family member 13)
- TCF12 (transcription factor 12)
- TM4SF1 (transmembrane 4 L six family member 1)
- TRIM13 (tripartite motif containing 13)
- WASHC3 (WASH complex subunit 3)
- YIPF1 (Yip1 domain family member 1)
- ZKSCAN5 (zinc finger with KRAB and SCAN domains 5)
- ZNF132 (zinc finger protein 132)
- ZNF148 (zinc finger protein 148)

Down-regulated or lower (61):
- IGF2R (insulin like growth factor 2 receptor)
- MELK (maternal embryonic leucine zipper kinase)
- KCNK10 (potassium two pore domain channel subfamily K member 10)
- ARG2 (arginase 2)
- CENPM (centromere protein M)
- ATP6V0E2 (ATPase H+ transporting V0 subunit e2)
- ELOC (elongin C)
- BAHD1 (bromo adjacent homology domain containing 1)
- GARRE1 (granule associated Rac and RHOG effector 1)
- ATP5MJ (ATP synthase membrane subunit j)
- CAPN10 (calpain 10)
- CD84 (CD84 molecule)
- OXCT1 (3-oxoacid CoA-transferase 1)
- FGF18 (fibroblast growth factor 18)
- CD47 (CD47 molecule)
- PRUNE1 (prune exopolyphosphatase 1)
- CCZ1 (CCZ1 vacuolar protein trafficking and biogenesis associated)
- BTN3A1 (butyrophilin subfamily 3 member A1)
- HROB (homologous recombination factor with OB-fold)
- KRIT1 (KRIT1 ankyrin repeat containing)
- GFI1B (growth factor independent 1B transcriptional repressor)
- ERBB3 (erb-b2 receptor tyrosine kinase 3)
- CLN3 (CLN3 lysosomal/endosomal transmembrane protein, battenin)
- DAXX (death domain associated protein)
- BAD (BCL2 associated agonist of cell death)
- HCG4B (HLA complex group 4B)
- CIB2 (calcium and integrin binding family member 2)
- H1-1 (H1.1 linker histone, cluster member)
- CDKL5 (cyclin dependent kinase like 5)
- RFC2 (replication factor C subunit 2)
- SLC19A4P (solute carrier family 19 member 4, pseudogene)
- ACOT13 (acyl-CoA thioesterase 13)
- SMYD3 (SET and MYND domain containing 3)
- TFDP1 (transcription factor Dp-1)
- PDGFA (platelet derived growth factor subunit A)
- WDR26 (WD repeat domain 26)
- ANKRD10 (ankyrin repeat domain 10)
- DSP (desmoplakin)
- SGF29 (SAGA complex associated factor 29)
- ERAP1 (endoplasmic reticulum aminopeptidase 1)
- PSME2 (proteasome activator subunit 2)
- FUBP1 (far upstream element binding protein 1)
- RPN1 (ribophorin I)
- ANK1 (ankyrin 1)
- ABCC8 (ATP binding cassette subfamily C member 8)
- DPY19L2P2 (DPY19L2 pseudogene 2)
- PRKAR1B (protein kinase cAMP-dependent type I regulatory subunit beta)
- ABCD3 (ATP binding cassette subfamily D member 3)
- CCT8L2 (chaperonin containing TCP1 subunit 8 like 2)
- GAR1 (GAR1 ribonucleoprotein)
- ITGB5 (integrin subunit beta 5)
- DEGS1 (delta 4-desaturase, sphingolipid 1)
- GPATCH3 (G-patch domain containing 3)
- AQP1 (aquaporin 1 (Colton blood group))
- ABCC6 (ATP binding cassette subfamily C member 6)
- STAT5B (signal transducer and activator of transcription 5B)
- BACH1 (BTB domain and CNC homolog 1)
- TIMM17B (translocase of inner mitochondrial membrane 17B)
- H3C11 (H3 clustered histone 11)
- NENF (neudesin neurotrophic factor)
- BPESC1 (blepharophimosis, epicanthus inversus and ptosis candidate 1)
